Organism: Mus musculus
Source: Enrichr library SysMyo Muscle Gene Sets
Set type: genes differentially expressed in disease samples or models against controls
Resource: http://sys-myo.rhcloud.com/

Down-regulated or lower (214):
Epb41l2, Apoe, Ankrd1, Mdfic, Cilp, Serpinf1, Tm4sf1, Fads1, Arf4, Laptm4a, Snx7, Tgfbr2, Anxa2, Cd300lb, Pgrmc1, Lyz2, Anxa3, Cd9, Steap4, Basp1, Shisa5, Elovl5, Lgals3, Alox5ap, Oga,
Mrc1, F13a1, Anxa5, Scd2, App, Foxc1, Plek, Thbd, Marcks, Atp1b3, Crtap, Arhgdib, C1galt1, Tceal8, Col4a2, Loxl1, Postn, Crip1, Pf4, Kctd12, Hsd17b12, Pmp22, Eps8, Igf1, Medag,
LHFP, Agmo, Lcp1, Mgl2, Ccdc80, Fam114a1, C1qb, Ccl6, F2r, Fst, Pros1, Vopp1, Amot, Papss1, Dtx4, Pafah1b2, Tbl1x, Cldn5, Tmem100, Nipsnap3b, Bzw1, Antxr2, Ifitm2, Slc71a2, Fbn1,
Cd68, Thbs4, Lpar6, Spcs2, Mgp, Ifnar2, Slc25a24, Mpz, Folr2, Emp3, Itm2b, Rnd3, Crkl, Eln, Cdh11, Efhd1, Fndc3b, Cebpa, Clock, Igfbp7, Ctnnb1, Tpm4, Carhsp1, Ctss, Anxa4,
C3ar1, Arl5a, Uts2r, Asb2, Farp1, Pcolce, Man1a, Ankrd50, Serpina3n, Pea15a, Parva, Rgl1, Rnase4, Slc36a4, Sec24d, Bmal1, Mal, Arsb, P2ry12, Lox, Ccl8, Asah1, Arhgap29, Tmem45a, Vgll3,
Ypel2, Elf1, Pdlim5, Angptl1, Fgl2, Sfrp2, Rap1b, Pdia3, Add3, Vtn, Anxa1, Scn3b, Serp1, Rhoj, Rab8b, Timp2, Olfml1, Nab1, C1qa, Ifitm3, Gas1, Hp, Ndrg1, Id2, Cpa3,
Gpm6b, Cd74, Prkar1a, Dap, Adam19, Hhex, Sh3bgrl, Plat, Mfap5, Pde3b, Ezr, Nucb2, Sqle, Plpp1, Col8a1, F3, C1qc, Ly6a, Vcan, Cmtm6, Serinc1, Wfdc17, Sln, Fzd1, Clmp,
Fkbp7, Cfd, Acsl5, Arl6ip1, Rps4l, Itgb2, Wipf1, Frmd4a, Ccl9, Litaf, Rsad2, Tmod3, Enpep, Fat1, Apod, Mcam, Emcn, Serping1, Adcy7, Ldlrad3, Fcgr3, Adgrl4, Col5a2, Aqp7, Meox1,
Msn, Snn, Sod3, Axl, Elk3, Ugdh, Man1c1, Creb3l1, Tek, Slc16a9, Lrrc8c, Hsp90b1, S100a6, Lmo2

Set: MGS1210 Murine age8wk gastroc tenotomized d14 v casting immobilized d14 GSE25908
Study: GSE25908
